Organism: Homo sapiens
Source: Enrichr library LINCS L1000 Chem Pert
Set type: genes differentially expressed after treatment with a drug or compound
Resource: https://clue.io/

Up-regulated or higher (43):
ADGRG2, ALDH1A2, AMIGO2, ATP2B1, CKB, CTSS, CXCL11, CYP1B1, DUSP6, FGFR2, FXYD5, GCH1, GRK5, GSTO1, HBB, HOXB2, HOXB6, HOXB7, HSD17B11, ISYNA1, JAG1, LDLRAD4, LEF1, MAGEA3, MAGEA6,
MAN1A1, MICAL2, MMP7, NPY1R, NT5E, PLAT, PLAU, PNMA8A, PRAME, PRPF4, QPCT, RGS2, SLC26A2, SLC5A3, TGM2, TMEM158, TNFSF10, WT1

Down-regulated or lower (38):
- AK1 (adenylate kinase 1)
- AOC1 (amine oxidase copper containing 1)
- AUTS2 (activator of transcription and developmental regulator AUTS2)
- BAG1 (BAG cochaperone 1)
- BASP1 (brain abundant membrane attached signal protein 1)
- CACNA2D2 (calcium voltage-gated channel auxiliary subunit alpha2delta 2)
- CAPN1 (calpain 1)
- CD36 (CD36 molecule (CD36 blood group))
- CDH3 (cadherin 3)
- CORO1A (coronin 1A)
- CRYAB (crystallin alpha B)
- CX3CR1 (C-X3-C motif chemokine receptor 1)
- EFEMP1 (EGF-like fibulin extracellular matrix protein 1)
- F3 (coagulation factor III, tissue factor)
- FABP5 (fatty acid binding protein 5)
- FBLN1 (fibulin 1)
- GATM (glycine amidinotransferase)
- GLI2 (GLI family zinc finger 2)
- IFRD2 (interferon related developmental regulator 2)
- IMPA2 (inositol monophosphatase 2)
- KIF14 (kinesin family member 14)
- LYST (lysosomal trafficking regulator)
- MINDY1 (MINDY lysine 48 deubiquitinase 1)
- OXTR (oxytocin receptor)
- PRODH (proline dehydrogenase 1)
- PSG5 (pregnancy specific beta-1-glycoprotein 5)
- RAP2A (RAP2A, member of RAS oncogene family)
- RGS1 (regulator of G protein signaling 1)
- RPS5 (ribosomal protein S5)
- S100A9 (S100 calcium binding protein A9)
- S100P (S100 calcium binding protein P)
- SFRP1 (secreted frizzled related protein 1)
- SH3YL1 (SH3 and SYLF domain containing 1)
- SPINK1 (serine peptidase inhibitor Kazal type 1)
- SPINK5 (serine peptidase inhibitor Kazal type 5)
- TACSTD2 (tumor associated calcium signal transducer 2)
- TP63 (tumor protein p63)
- TSC22D3 (TSC22 domain family member 3)

Gene list: LJP007 HCC515 24H-tivozanib-1.11
